ETS2_KD_GSE43459_687_human_H441 lung cancer cells
Homo sapiens, Harmonizome dataset GEO Signatures of Differentially Expressed Genes for Gene Perturbations

Study: GSE43459
Link: http://www.ncbi.nlm.nih.gov/geo/query/acc.cgi?acc=GSE43459
Set type: gene perturbation
Association: gene-gene associations by differential expression of gene A following perturbation of gene B
Measurement: gene expression by microarray

Increased expression (235):
A4GNT, ABCA1, ADAM19, ADCY1, AHNAK, ALKAL1, AMPD3, ANKRD13A, ANOS1, ANTXR2, AOX1, AP2S1, AQP5, ARB2BP, ARHGAP10, ARHGAP18, ATP5F1D, B3GALT2, B3GALT5, BDKRB1, BIRC8, BMP2K, BRI3, BTBD3, BUD13,
BUD31, C1QTNF6, CA1, CACNA1I, CALB1, CALB2, CAP2, CAVIN1, CCDC136, CD274, CD44, CDCA7L, CDK6, CELF1, CEP68, CHIC1, CHST4, CMKLR2, CMTM3, CPB2, CRCP, CSNK1D, CTNNAL1, CYP24A1, DAZAP1,
DENND2D, DLGAP4, DPY19L1, DVL3, DYRK2, E2F7, EIF2B5, EMILIN2, ENTPD7, EPB41L4B, ERVV-1, ESYT3, ETV2, EVI2B, F13A1, FBXL12, FCHO2, FETUB, FGF1, FGF19, FGFBP1, FHIP2A, FRMD6, GARS1, GBP3,
GEMIN5, GMDS, GOLT1B, GPAT3, GPR26, H4C2, H4C5, HIPK3, HMOX1, HOXB2, HOXB3, HRCT1, HTR3B, IFIT2, IGHMBP2, IL21, INPP5J, IRAK4, IRF9, ISG20L2, ISOC1, ITGA5, ITGA6, JPT2, KCNAB2,
KCNG4, KCTD8, KIAA0040, KLRC4-KLRK1, KRT81, LAMC1, LMLN, LOC100129033, LOC100132356, LOC100506667, LOC100506990, LOC642947, LZTS2, MAGED2, MAPKAP1, MCOLN3, MDFIC, MELTF, MIR136, MLLT3, MPZL3, MRPL36, MTFR2, MTMR6, MTSS2,
MYBPC3, NAV3, NCF2, NDUFB1, NPR2, NPVF, NRP1, NUDT16L1, OOSP2, OPRL1, OR14I1, OR1N2, OR4Q3, OR6Y1, OR9I1, OSGEP, OTUD4, PARG, PFN1P2, PHTF2, PIP4P2, PLEKHB2, PLEKHG4, PLEKHJ1, PLGRKT,
PLSCR4, POLR1F, POLR3G, PPP1R17, PPP2R1B, PPP6R3, PRPF8, PSMB11, PTGER4, PTPN14, PTPN22, PYDC1, RAB14, RAB3B, RAB8B, RAI14, RAPGEF2, RFFL, RGS21, RIMBP2, RINL, RIOX2, RP2, RPP38, RPRML,
SAMD13, SAP130, SEMA7A, SERPINB5, SERPINE1, SFXN1, SH3D19, SKOR1, SLC2A4, SLC35A1, SLC39A4, SLC45A4, SLIRP, SMAP2, SNAI2, SNORD115-33, SPCS2, SPDEF, SPHK1, SPRR2E, SREK1IP1, SSC5D, ST13P5, ST3GAL1, SYNCRIP,
TBC1D21, TGM4, THRB, TIGD4, TLR1, TMC7, TMCO4, TNFRSF10A, TNS4, TOLLIP, TPSD1, TRIM7, TRPC3, TTPAL, TUSC1, UBIAD1, VIM, WDFY1, WIPI2, WNT2, WNT4, WNT7B, WNT9B, XCL1, ZBED2,
ZCCHC24, ZEB1, ZIK1, ZKSCAN5, ZNF268, ZNF599, ZNF678, ZNF699, ZNF808, ZNRF3

Decreased expression (235):
AADACL2, AAK1, AASS, ACIN1, ACKR2, ACTR5, ACY1, ALPG, ALPP, ANKIB1, AP1M2, APPBP2, APRT, AQP4, AQP7, ARHGEF38, ARL1, ARL15, ARL6, ARNT, ATL1, BMPR2, CACNA1C, CACNA1D, CACNA1S,
CADM2, CCDC24, CCDC70, CCSER1, CD300LB, CDC37L1, CDC42, CDC50B, CDK19, CHCHD3, CHTF18, CLIC2, CLIC4, CP, CREBRF, CSTF1, CUL4A, CXCL10, CYFIP2, CYP1B1, CYP2B6, D2HGDH, DACT2, DCAF12, DENND6A,
DHX40, DMTF1, DSCR4, DTWD2, EDARADD, EID1, EID2, EIF3H, ELMOD3, ELOVL1, ERO1A, ERP29, ETS2, F2RL2, FAF1, FAM13A, FAM219B, FAT4, FBXL20, FDFT1, FGF9, FLJ16171, FMO5, FOXP2, FSHB,
GDF7, GDPD5, GJA1, GK, GLRA4, GNA14, GNAZ, GPC4, GPR180, GPR183, GRHL3, GRPEL2, H3C3, HELZ, HMMR, HOOK1, HSD17B6, HSPA13, HTR2C, IFT52, IKZF2, IL1RAP, IL6ST, INIP, IQSEC2,
IQSEC3, KIFBP, KPNA5, KRI1, LHX5, LIMK1, LOC100506271, LRP5L, LSM3, LYPLA1, MAPDA, MARS2, MBNL3, MCTP1, MED6, MEIS2, MIA3, MICA, MIR4453HG, MOBP, MT1F, MTCH2, MUC20, MYO5B, MYOD1,
NAALADL2, NBEA, NEK7, NKX2-5, NRDC, NRN1L, NXF3, NXPH1, NXPH2, OR2AG2, OR56A5, PAK2, PARN, PDHB, PELI1, PGBD2, PGM2L1, PHLDB3, PIK3R3, PLA2G4A, PNKD, PPID, PRKAG1, PRR11, PRR15L,
PTPRJ, PTPRN2, PURB, RALYL, RASEF, RASSF3, RBMS1, RBPMS2, RDX, REPS1, RFX5, RFX7, RNF145, RNF25, RNF34, RNF38, RNF7, ROBO3, RRP1B, RSU1, RTL6, S100A11, SCG5, SEC61A2, SEMA4A,
SENP2, SEPTIN10, SERP2, SERPINB9, SF3B6, SFTPB, SIGLEC6, SIRT3, SLC10A6, SLC28A3, SLC35F4, SLC37A3, SLC39A10, SLC40A1, SLC4A4, SLC5A3, SLC6A14, SLC9A5, SNORA62, SNORD116-21, SNORD77, SPAG6, SPATA3, SPATA6, SPCS3,
SPINK7, SREBF1, ST3GAL5, STARD9, STK39, STRADB, STRAP, STRIP1, SYT5, TAF9B, TAPBP, TBC1D19, TCP11L2, THAP12, THAP8, TINF2, TMED2, TMEM184C, TMEM45A, TMEM51, TMPRSS2, TMUB2, TRIM2, TSPAN12, TTBK2,
UBE2E2, VPS51, VSNL1, VWA8, WDFY3, XRCC6, ZNF354B, ZNF428, ZNF703, ZRANB2
